Prestwick-1084-7125
Homo sapiens, Harmonizome dataset CMAP Signatures of Differentially Expressed Genes for Small Molecules

Set type: small molecule perturbation
Association: gene-small molecule associations by differential expression of gene following small molecule perturbation
Measurement: gene expression by microarray

Increased expression (98):
ARHGAP24 OXLD1 SLC29A3 MED25 MAP3K9 TCP10L LIMS2 AKAP17A BTN3A3 RERE PEX6 SULT1A2 MSL3 SLC6A8 MARK4 TIGD6 IRS2 NCAM1 SLC35D2 SHROOM2 SNAPC4 ZNF500 OPTN ARHGEF5 ATP9A
RHOBTB2 MAST4 IL4R RTEL1 USP18 PRKRIP1 PNPLA4 SUN1 LRRC61 SLC4A4 KYNU INF2 TJAP1 SCGB2A2 SLC35C1 IFNA14 LMO4 ADGRL1 ZNF749 PRRC2B HOMER2 TMEM80 CLCN6 GNA14 NAGLU
TBC1D8B DDN MFSD11 TRPV1 GAB2 POMT2 SCARA3 FUT6 ZNF93 IDH3G PRMT2IP H2AX MAPK7 KIF5C ATAD5 DDX17 NOL10 SUGP1 EPM2A GMIP CACNA2D2 KIF3C LGALS8 TAPT1 MAPT
TAT MYL4 H1-3 RIBC2 TH MAPK14 CREB3L1 CYFIP2 DSTYK CYP17A1 SEL1L PREX2 ADAM12 BAZ1B METTL22 UBOX5 CHD3 RGS10 CACNB1 RBFOX1 ADAP1 KCNJ1 KLHL20

Decreased expression (98):
SIX1, AAAS, ANKFY1, RAP1GAP2, GID4, SLC8B1, BGLAP, TIMM50, TOR3A, PROS1, CHM, C3orf52, DNAJA2, IL7R, CLEC2B, MED23, SDHAF1, GLCE, PRPF38B, ZSCAN26, CEP85, NPM3, CPVL, MIR22HG, CINP,
KCTD7, AATF, SMA4, OGFRL1, F8, HEATR3, NABP2, ADAM15, EDC3, USP5, RTL8A, IRF6, JCAD, MAVS, MECR, POLR3D, DPY19L2P2, KCTD15, TM7SF2, SPTLC3, CBX7, RBL1, SLC12A6, COCH, PGAP6,
EIF5A2, GDAP1, TRMU, CHD8, PRELID3B, CYP27A1, TGIF1, HYI, PARD6A, VASH2, KLHL2, ZNF552, TMOD3, METRN, PID1, EAF2, DHX35, CHST10, USPL1, BLMH, TM7SF3, ZSCAN16, CRIP1, MAGEA6, SLC35H1,
WDR13, FPGS, ZNF816, BCAS4, UBTD1, OSGEPL1, PUS7L, ZNF385D, ANXA10, BCL7C, APPL2, TEAD3, PALS2, DNMBP, OPA3, TOMM22, PTPN13, THAP4, FGD1, TAGLN3, AP1G2, MTRF1, RNF19A
